# BRD-A02481876_Importazole_SKLU1_6.0_h_60.0_um

Organism: Homo sapiens
Source: Harmonizome dataset LINCS L1000 CMAP Signatures of Differentially Expressed Genes for Small Molecules
Set type: small molecule perturbation
Association: gene-small molecule associations by differential expression of gene following small molecule perturbation
Measurement: gene expression by L1000 assay

Increased expression (68):
PMAIP1 MAGEA6 TRIM29 GYG2 POLD4 DPT HES1 CDKN1A AREG PCK1 POSTN TM7SF2 TPM4 FBXO11 DSC3 PLA2G2A 1060P11.3 FZD6 SCG2 TFAP2B GLA CYB561 CD36 ATF3 CRABP2
CPE MAGEA3 ZDHHC11 FHL1 KRT14 COL11A1 GAS1 PRNP VTCN1 TNFSF10 FBXO2 PTN TSC22D3 BTG2 PERP BAALC CDH1 SLC2A5 NEBL GPNMB STK26 SCGB1D2 NR1H2 TCEAL2 ADH1B
CRYAB DEPTOR ID4 BEX4 EAPP GREM1 DUSP6 EPYC MXRA5 EGR2 MFAP5 RGCC CYTIP RLN2 CCR2 TRIM2 NSG1 SULF1

Decreased expression (96):
CHST2 MET CEP170 TIPARP CD58 GALNT7 SYNE1 DOCK9 RHOBTB3 ZBTB38 CXCL6 TIA1 ZMYND8 CEACAM5 RREB1 POLG2 CEP350 UBN1 NR2F2 PLBD1 PRSS2 HSPA8 ZEB1 CHN2 ZC3H4
COL4A5 LAMC1 EPB41L2 NET1 SLC26A2 NKTR ABCC1 IGFBP5 PDGFA HMGA2 NFIB DYRK1A SEMA4C WNT5A TBC1D4 DUOX2 LARS2 RASA1 SETD5 TLE1 IGF1R DICER1 FOXJ3 KIF20A TNPO1
ACSL5 SNTB2 NOTCH2NLA ABL1 PLXNA2 SLC25A12 UBE2E3 NOTCH2 RFC2 IGFBP4 POLE2 SOD2 LAMP1 UBE3C ADCY9 SVIL B3GNT1 BASP1 LMNB1 SLC16A3 AP2B1 NETO2 SMAD3 IARS2 UGCG
CENPA MED1 COL4A2 TGM2 TGFBR2 ARID4B SLC25A13 LBR FLRT2 PHF20 ZMIZ1 FKBP10 CDYL GSAP WDR82 CDC42 TFF3 RAPGEF2 HSD17B11 CCND2 PPP2R5E
